# Vatalanib

Organism: Homo sapiens
Source: Enrichr library LINCS L1000 Chem Pert Consensus Sigs
Set type: genes differentially expressed after treatment with a drug or compound
Resource: https://maayanlab.cloud/sigcom-lincs/#/Download

Up-regulated or higher (247):
RAMP1, CD74, STUB1, SLC2A4RG, HGS, ESR1, PGF, GOLM1, KYNU, KLHL3, PTX3, SORBS3, UCHL1, NID2, MT1G, PAPSS1, ICAM1, PCK2, AKAP1, IPO13, ADGRL2, PNMA8A, TXNIP, CRIP1, STC2,
CYB561, HNMT, CEACAM6, IL6, SLC15A2, SH3YL1, EXOSC4, PLXNB2, KIF5C, CTSS, SFRP1, CRABP2, MACF1, GLS, PROM1, EIF1AY, RETREG1, NFE2L1, SPRY1, CRIP2, LYZ, MX1, PIP5K1B, CXCL1, ASCL1,
GATA3, WASL, MYCN, TNFRSF21, PRSS8, SPTBN1, NUPR1, RNH1, WBP2, SDC4, AKR1C1, VLDLR, ABL1, GPATCH8, S100A6, BEX1, TACSTD2, ALDH2, MT1E, IARS2, WASHC4, GALNT6, AKR1B1, FBP1, ICAM2,
ASL, VTCN1, SPINT2, APLP1, TNFAIP2, C2CD5, PBXIP1, HSPG2, GAS6, MMP11, ITGB4, SPATA20, SOX9, VCAM1, TMT1A, NFASC, COL4A2, PEG10, ALDH1A2, RHOB, RPIA, FKBP1B, EVI2A, PFKL, ELF3,
ZNF423, OAT, GABRP, SCN3A, KRT7, LOXL1, BCAM, CYP1A1, SMARCA1, MINK1, SCG5, PTP4A3, SUGCT, DAPK1, DDX3Y, MTA1, TSPAN7, C1GALT1, CXCL5, TBC1D9, CCL20, DEFB1, NT5E, MARCKS, LGALS2,
COL4A5, GSAP, ANK2, PIK3CA, AKR1C2, PTH2R, NNT, COL9A2, CLDN4, SCRG1, ACD, NRIP1, PGGHG, KIF13B, JUP, FRZB, AP1G2, YWHAE, RAB33A, EAF2, RTN3, RPS4Y1, LAMP5, KRT81, COMP,
BAALC, CCNG2, NME4, POU2AF1, POLG2, TJP2, S100A12, ABCB9, LTF, HILPDA, GLUD1, PRSS3, AKR1B10, PLOD2, ETV1, INHBA, SLC39A14, RAPGEF5, DEPP1, CCL8, IFT57, IL13RA2, ECI1, LAMA5, KDM5D,
GPX7, ABHD11, STX1A, ETNK1, CNPY3, MAPK8IP3, GDI1, PTPRD, BANK1, MFAP5, ENPP2, CSGALNACT1, GDPD3, NCK1, LGR4, ST6GAL1, CBLB, CPM, ISLR, LY75, SYT1, PLAU, MAN1A1, PNKP, CXCL3,
MDK, SORBS2, LCN2, WFDC2, CASP10, PBLD, SCPEP1, DRC9, SDC1, CDK5RAP3, WSB1, UXS1, VPS28, CHGB, OSMR, CDKN2A, PCSK1N, ABAT, SGCB, MARCKSL1, RCAN1, NINJ2, AKR1C3, EFHD1, KLK5,
APOD, MCAM, IL1A, PILRB, LGALS3BP, SLC5A6, EFNA1, FGFR1, MX2, SLC38A10, PLVAP, TPD52, MT1F, ACSF2, IKZF1, LILRA2, GLYR1, OSBPL10, SCGB1D2, ZNF217, IGF2BP3, ENPP4

Down-regulated or lower (246):
ABCA1, ABHD6, ACTA1, ADGRG2, AHNAK2, ALAS2, ALDH1A3, ANP32E, ANXA5, AP1S2, AP3S1, APOC1, ARHGAP32, ARL4C, ATF3, ATP1A2, AUTS2, BAG3, BEX3, BMP7, BPIFA1, BRCA1, BST2, C1QA, C1QB,
C1R, CA2, CARD10, CCK, CD163, CD9, CDC25B, CDK5R1, CHI3L1, CHL1, CKM, COL1A1, COPS5, CORO1C, CPA3, CPVL, CSNK2A1, CSRP3, CTBS, CTSZ, CXCL12, CXCL13, CXCL14, CXCL9, CYP2J2,
CYP4B1, DACH1, DDX21, DEFA5, DEFA6, DMBT1, DNAJC7, DSE, DST, DUSP11, EGR2, EGR3, EIF1AX, EIF3J, EIF5, ELOVL2, EPB41L2, EPHB2, ETF1, F3, FAH, FBL, FCER1A, FCMR, FERMT1,
FGG, FHL2, FHOD3, FKBP5, FNBP1L, FOXF1, FOXF2, FOXJ3, FZD10, FZD2, GBP2, GFRA1, GLUL, GPI, GPR161, GRK2, HBD, HEY1, HIRA, HMOX1, HP, HSPA1A, HSPB8, HSPD1, ID1,
IFI16, IFT27, IGFBP6, INTS8, KDELR3, KLHL41, KRT18, LAPTM4B, LCMT2, LCP1, LPL, LSM5, LTA4H, LYPD1, MALT1, MAOA, MAOB, MATN2, MB, MCL1, ME1, MGLL, MID1, MITF, MKNK2,
MPZL2, MTCL1, MTERF3, MUC2, MYH2, MYL1, MYL2, MYOT, NETO2, NID1, NKX3-1, NNMT, NR2F6, NR4A2, NRGN, NUAK1, ODC1, OXTR, P3H2, PAK1, PAPSS2, PDZK1, PHLDA1, PHLDA2, PIP4K2B,
PIR, PITX1, PLA2G2A, PLAT, PLK1, PLP2, PMP22, POLR2I, PPARG, PPBP, PPP1R3C, PRDX2, PRKAR2A, PRKAR2B, PRKX, PRR7, PSMD6, PTDSS1, PTGS2, PTHLH, PTPRE, PUDP, RAB13, RAC2, RAD51C,
RARRES2, RBM34, REEP1, REG1B, RGS1, RGS13, RHOBTB3, RIN2, RNF130, RPF1, RREB1, RUNX3, S100A10, S100A2, SATB2, SCD, SCML1, SDCBP, SERPINB5, SERPING1, SFPQ, SFTPA2, SLC27A2, SLC35F2, SLC39A8,
SLC7A11, SLN, SMC1A, SMCO4, SNAI2, SNRPB2, SOX11, SPINK4, SPINK5, SPRR3, SRD5A1, SRGN, STAB1, STAP2, STEAP3, STIMATE, STXBP1, TARP, TBC1D2B, TCIM, TDG, TFRC, TM6SF1, TMEM158, TMX4,
TNNC1, TNNC2, TNNI1, TNNT1, TPD52L1, TRABD, TRIM44, TTN, TXNL4A, TYROBP, U2AF1, UBE2V2, VSIG4, WNT5A, XK, XPNPEP1, YME1L1, ZCCHC24, ZNF302, ZNF331, ZW10
